Organism: Homo sapiens
Source: Enrichr library HDSigDB Human 2021
Set type: gene signatures collected for Huntington's disease research
Resource: https://www.hdinhd.org/

Genes (899):
AKR1C4, PI4KA, KCNAB2, NFKBIA, AKR1C1, CYP4F3, GBP1, INA, GNAI3, DLG5, DYNLT1, FKBP1A, CDR1, PAK5, FABP5P3, MOAP1, MMD, DENND1B, KCNN2, ZNF365, SYN1, EYA1, RBPJ, WWTR1, CHN1,
FZD5, CXCL2, ARHGDIA, FGF14, AFF1, KCNB1, TAF9, RALYL, RHOBTB3, RUNDC3B, H1-2, NBEA, HTR4, MAFF, LZTS1, NETO2, SNAP25, TSPAN6, GRIA1, CAMKK2, PGRMC1, LRRN3, RFTN1, SCAMP1, PPP1R7,
SEZ6L2, CBARP, SLC12A5, CD44, PGAP4, RXRG, MKRN1, ZNF652, FAM3C, ENC1, TIMP1, SYNC, ATP6V1G2, PDPK1, SLITRK5, ERLIN2, NLGN4Y, CISD1, GFAP, RAB6A, SH3BP4, CPNE3, VCAN, RHOBTB2, SLC9A7,
SYT5, MNS1, SEPTIN11, SLC1A1, SEPTIN5, NECAP1, PAX6, CDH6, YWHAZ, CLMN, CKMT1A, CAP2, DNM1, PRDX6, NAB1, PTPRO, FKBP1B, RAPGEF3, KIAA0513, CYP46A1, VDAC1, IFRD1, EPHB6, G3BP2, ITGB8,
GMPR, C4A, SPAG6, UROS, SAFB2, GABRD, NACC2, ICAM5, ST6GALNAC5, SEC23A, CNNM1, PLTP, SDC4, ATRNL1, ITPR1, GNB1, SAP30BP, BAZ1A, ID3, KATNB1, CHI3L1, TPM2, ADARB1, CALD1, GRIN1,
H2AC8, MNDA, FABP5, TESC, DUSP8, RAB29, GMNN, SERPING1, SLC4A3, C1QA, DACH1, NRXN1, AZGP1, LRRTM2, OLFM1, MFSD2B, ECPAS, ACTN2, NSG2, SCG5, SCG2, GUCY1B1, GNAO1, PDZD2, ATP8A2,
GNG7, MAP2, EZR, ATP1A3, MCTP1, CAMKV, RREB1, ADCY9, TJP2, SULF1, GUCY1A1, BEX1, PPP3CA, PLXNB2, EMP1, CALB1, EGR4, CDC50A, PAIP1, YPEL1, URI1, CIT, CSGALNACT1, PAPSS2, SLC8A2,
ACOT7, PRKX, GPR88, FOXP1, CTBP2, SLITRK3, ACTN1, AMPH, ADM, DIAPH2, NRIP3, STMN2, ITPKB, EFHD1, ZC3HAV1, RAB6D, RAB13, RGS4, DGKB, PRKCH, TMEM176B, PRR7, SNTG1, LBR, GLRB,
PDE2A, TBC1D9, SCN2B, DPY19L2, H2AC4, TCF7L2, PLOD2, RNF128, RYR1, CLASP2, BTBD8, CACNA2D3, HSPB8, FGF13, DDR2, PTPRK, PECAM1, SPOCK3, SMPD3, OPA1, PALM2AKAP2, KCNJ4, RGS17, AGAP2, MYT1L,
ARHGEF9, ITGA6, SCAF11, DKK3, SCN3B, GBP2, ANGPT1, ITPR2, RCAN2, SSPN, PTPRN2, CDC14C, GABRA5, ATP6V1A, ASCL1, ADAMTS3, IFITM3, GRM5, TSPAN13, CXCL1, PPFIA4, HRH3, CACNA1I, ACHE, COL4A5,
GAP43, AGT, PCMT1, IL33R, DDIT4, LZTS3, CXCR4, NEK7, RGS1, ATP2B2, SIPA1L1, SELENBP1, PPP1R1A, MT2A, ETV1, ADGRA3, NT5DC2, YES1, RBP4, BCL11A, SSX2IP, MBNL2, NPTN, NDST3, EIF4EBP3,
RIN2, OSBPL11, TPST2, ITGB1BP1, PHF24, GAD2, PRKCD, PLIN1, NLGN1, KCND3, DPY19L2P1, BEX2, MAD1L1, VCAM1, C1QB, HOMER1, MPPE1, YWHAH, ENTPD3, ERBIN, CP, SLC44A1, MIA3, NOTCH2, IRF7,
CCN1, CKMT1B, DPYSL4, CCDC88C, B3GNT2, DRD2, HMG20B, SLC24A3, PSD, CTSH, PKP4, MAPRE3, TAGLN3, CAST, BCL11B, RBM6, TPD52L1, TMEM123, CXCL3, TOB2, TENM1, PSMC3, TMEM158, PRPF40A, MDH1,
CD99, HLA-DMA, HCLS1, MYBPC1, THY1, VEZF1, TMT1A, GEM, HIVEP2, TMEFF1, S100A11, GRAMD2B, PAFAH1B1, RYR2, ARHGAP44, PRKAG2, MAPK9, HSPA1B, ARPP21, RIMBP2, FGF2, DCPH1, TPBG, SEMA6A, FOXN3,
CLK1, MAGEL2, LRP4, SCN1A, CAMK2B, TMEM255A, GNB5, TCF4, PPP3R1, HEPH, SNAP23, CHST15, KCND2, PPP3CB, CEP350, KIF3C, LIMK2, CAV1, C4B_2, CDHR1, ROCK2, HSPB1, PSD3, CDKN2D, CHL1,
SYNJ2, DNAJC12, SYT17, EFEMP1, ITPKA, CDC42, RGS20, MEG3, ARHGEF40, DAAM1, CDKN1C, MYLK, ATP6V1H, LGALS3, ZEB2, IGSF1, OPCML, HMGB2, MAP4, DPP6, IDS, ADAMTSL3, RNF103-CHMP3, AEBP1, DTNA,
PLCL2, TSPO, CX3CL1, SLC14A1, TNS1, HTR2C, ITGB4, PRKY, TUSC3, CACNB3, TSPYL5, SYNCRIP, ITPRID2, ACTR3B, CRYM, CACNA1A, ZBBX, FAM149A, KALRN, AHNAK, FOCAD, MXRA7, GUCA1ANB-GUCA1A, KANK2, PAK6,
ADAM23, CDK5, PEG3, HPCA, GABRG2, HLF, UBE2NL, HPRT1, ZBTB20, RARB, SUCLA2, DLGAP4, RASGRP2, PCDH11Y, YBX3, PEG10, B3GALNT1, FBXO3, DERA, PTBP1, C1R, SLC1A6, HSDL2, PDLIM7, OPRK1,
RNASE4, GRM1, GUCA1A, TAX1BP3, SCN2A, CDC14B, SUB1, NFIB, NTRK3, RAP1GAP2, CYRIA, NRXN3, COTL1, SORCS3, RAB6C, XK, DEAF1, PCSK1, PXDC1, ENAH, CACNG3, SLC25A12, APLNR, ADGRB3, BSN,
LARGE1, DPYD, INPP5A, PTPRC, GNG3, FGF12, DDN, KLF4, AP1AR, PDPK2P, TPD52, EPCAM, TMEM144, TRPM3, AQP4, PCDH11X, GABARAPL3, MKNK2, STK26, SCG3, RAB26, BSPRY, EVL, RNFT2, BCL2,
GNAL, CACNB2, TMEM268, ACAA1, MAP2K1, ZBTB16, JPH3, INPP4A, SH3GL2, ZMAT4, RAPGEF4, TGIF1, ARHGAP32, ZNF423, NR2F2, ATP2B1, KCNIP2, KCNQ2, LTBP3, CXCL12, TRA, NEFL, NPY1R, GOLIM4, TTC9,
DLGAP2, ECM2, SRPX, DLG2, GAD1, LRPAP1, MAST3, TNPO1, LRRC1, AKR1C2, DMXL2, NEDD4L, EML1, MARCHF3, CLU, FNBP1, PDLIM4, MYOT, IPCEF1, INSM1, FRY, PDLIM2, NPAS2, NEFH, BAIAP2,
PRKCG, PRMT8, GABARAPL1, CDK5R2, VWF, MAN2A1, PYHIN1, ADCY1, PHLDA1, PLPPR4, PENK, NMNAT2, SLCO3A1, PCSK5, MAN1A1, CHGB, WIF1, UBXN7, DRD1, DPY19L4, N4BP2L2, ANKHD1-EIF4EBP3, EGR3, ZNF804A, NEFM,
GNG12, SPTBN2, BBOX1, EMX2, BCR, PPP1R16B, ID1, FADS1, CA12, RPH3A, ADORA2A, ARPP19, DCX, MAP4K4, PRKAR2B, PCP4, UCHL1, SLC25A4, LPL, RBFOX1, FAM216A, CMTM6, MARCHF8, RAP1GAP, CSRNP3,
CNR1, GAS7, PSRC1, NSG1, PLCB1, PCDH8, SYT1, NRGN, VAMP5, SORBS2, GDE1, ST18, TSPYL1, ERBB2, DOCK3, GP1BB, STYK1, PHACTR1, SCN3A, MPPED2, RNF41, PRKCB, OSBPL8, ICAM2, RASGRP1,
TMX1, NLGN4X, FNBP1L, UQCRC2, ANXA2P2, KCNAB1, PLPPR1, PTPRR, CSRP2, CDR2, RAB3A, IER5, DIRAS2, MATN2, PLSCR4, DEPP1, ANXA1, MSH2, MYLK3, ULK1, SNX7, FAR2, ARG2, RARRES2, RIC8B,
P4HA2, PIEZO2, THOC7, MAFB, PTPRN, DYNC1I1, GRIA2, KCNV1, PMP2, CGREF1, STAG2, C3, WASF1, GPC5, ADCY3, TMEM35A, VLDLR, SACS, NDRG4, B4GALT6, PCLO, HRAS, GLS, IFITM2, VSNL1,
HPCAL4, TMOD2, TNC, ZFP36L1, MN1, HSPA1A, SHANK2, PLK2, CALY, CAMK4, SV2B, LDLR, TOB1, TMEM70, FGFR1, ID2, AK1, RTN2, IL17RB, DGKI, LAMP2, NUDT11, G0S2, NUPR1, KCNH2,
CDH12, EFHC1, NMT1, BCL6, AAK1, RIMS2, ZCCHC24, PIDD1, SF1, ALDH4A1, PHYHIP, AHCYL1, ANXA2, SMC1A, LAMP5, CACNB4, NXT2, GOT1, JCAD, CKAP4, MKRN4P, RGS7, SYNJ1, CA11, TXNIP,
NSF, IL13RA1, PRKD3, SV2C, UBE2N, GLS2, NAP1L2, F12, DLG4, RASL12, MSANTD3-TMEFF1, NPL, P2RX7, ATP2B3, AQP1, PTPRT, CBFB, AKR1C3, RGS14, EGR1, HMGCR, SPARC, AMPD2, TRAC, NPTX1,
PLCE1, CDH19, FXYD7, SRD5A1, TMEM45A, KLF2, L1CAM, S100A6, TMOD1, ENTPD6, KCNF1, AGBL2, ACACB, DCLK1, COL6A2, INPP5F, TCAF1, CETN3, SLC5A3, RBFOX2, WLS, FAM107A, ADGRB2, EMP3, ST8SIA3,
MME, CLCN4, RIMS3, CNKSR2, MAP4K5, EEF1A2, MLLT11, SPECC1L, TRA2A, NCDN, ACTL6B, SYN2, AP3B2, YAP1, PAK2, SNN, ACKR3, UCHL3, CD24, GRAMD1C, INHBB, AP1S1, KIAA1549L, RGS2, CACNG4,
ATP5MJ, RECQL, PDP1, DSE, MAPK1, ID4, KCNK1, USP25, BUB1B-PAK6, MT1X, KL, TST, LCAT, TAGLN, SERPINA3, RNF6, CHMP3, PDYN, CAMK1G, GABRA1, SLCO4A1, TOMM70, SPAG9, ZNF395, GRIA3,
ANKHD1, HOMER3, NUDT10, RUNDC3A, NCAN, GPR6, CSRP1, ZFP36L2, GJA1, PDE1B, CDC40, STK3, NELL2, SWAP70, RGS9, FKBP11, LPCAT4, ADD2, PDE10A, LDB2, TPGS2, CALM3, ELOVL4, TAC1, TFEB,
LMO7, SUSD4, LRP2BP, LGALS8, PPFIA1, RIT2, FKBP1C, TRIP6, MTHFD2, PCSK2, DMTN, RFK, TMEM120B, LTF, GBP3, SNAP91, TSPYL6, PDE4DIP, CEBPD, DPY19L2P2, CD163, NR2F1, PREPL, C1S, ATP2A2,
GARRE1, PALLD, FBXO41, SEPTIN10, ARHGAP5, COCH, SYNGR3, C4B, HCN2, CHRM3, TGFBR3, HDAC1, MCM5, ITFG1, SYNE3, SPAG1, GABRB3, ME3, ANO3, CACNA1D, SPEN, CAMTA1, CDK5R1, NEAT1

Set: HD Markers In Human Caudate Nucleus (HG-U133B) E-AFMX-6
Study: E-AFMX-6
